Organism: Homo sapiens
Source: Harmonizome dataset LINCS L1000 CMAP CRISPR Knockout Consensus Signatures
Set type: gene perturbation
Association: gene-gene associations by differential expression of gene A following perturbation of gene B
Measurement: gene expression by L1000 assay

Increased expression (250):
EIF1AY, RPS4Y1, MEF2C, LTF, MT1E, KDM5D, IFIT1, APOD, MT1G, KRT23, TSPYL5, RBM47, IFI27, MX1, CYP1B1, MT1H, MT1X, S100A8, FIS1, NT5E, CXCL5, KRT14, ISG15, MT1HL1, DUSP5,
DIPK1A, GOLM1, SCGB1D2, IFIT3, IFI44L, EREG, MYBPC1, DDX3Y, JCHAIN, RAPGEF2, GABRP, MT1F, MYL1, TIMP1, AREG, PRG2, MT2A, YBX3, DEFB1, POU2AF1, RTN2, OXTR, LAMP3, HERC5, SLC75A1,
KRT7, RFTN1, MS4A3, PDLIM5, PADI2, COCH, KLHL41, CA12, CTSG, CPM, SLN, SMPX, TNNT1, ADAT1, MYL11, CYBA, PDGFC, PLAAT3, E2F2, CYP27B1, CLPX, SCGB2A2, CKM, CLC, TNNI1,
MALL, ELANE, SPINK1, CYP4B1, BMP2, CSRP3, XPO7, MYL2, TXNDC9, TNNC2, AMPD1, SCPEP1, PABPC4, AZU1, BID, IGF2BP2, LY6E, PON3, OAS2, CRABP1, IFIT5, CNOT4, SCGB2A1, MYOZ2, SH2B3,
ACTA1, KLK5, MAPKAPK5, AFF1, VLDLR, OAS1, PFKM, HBD, MUC5B, CAPG, CTSH, GALNT14, CHI3L1, CA2, SEC62, JPT1, WT1, DDX42, CD40, IFI44, EIF5B, STOM, SERPINA3, GALC, TNNI2,
RNASE3, MLH1, ITPRID2, TUBA4A, C3, SERPINB2, S100A9, MYOT, MYH2, TPM2, GNAS, SLC30A1, TTN, UCHL1, RNASE2, EHD2, DNALI1, KBTBD11, CKMT2, TPM3, IPO13, NETO2, EFHD1, ITGA3, TRIP6,
RYR1, RCAN1, H1-2, TMEM131L, CYRIA, SEC14L1, LY75, PCLAF, KRT15, CRYAB, CHGB, SLC43A3, MYBPC2, CAPN3, INSR, CASQ2, TRIM22, PPP2R3A, PRKD2, FKBP11, IGFBP2, KLF6, IER3, ZBED2, NFIB,
AQP1, TMEM255A, SMURF2, TM4SF4, ATP2A1, GLB1L2, NES, LDB3, PTHLH, IGFBP4, TGFA, CITED2, DPP8, RNASE1, IL13RA2, SLC2A5, GSTP1, PLA1A, ELF5, GOLGA8A, RORA, UBE2L6, ENO3, TFPI2, IL15,
TNNC1, PCK2, RPS17, MYL4, FOSB, DNAJC2, UCP2, WDTC1, NKX2-1, PAPSS2, ARNT2, ACTN2, UGCG, SIX2, PRTN3, SCG5, NBN, TRIP10, LY96, MSLN, MYH3, PDE4A, TDRD7, NFE2L1, SPRED2,
MYH1, TNNT3, ARID1A, AKR1B1, HLA-B, LRRC2, SPTLC1, DEPTOR, S100A12, NARS1, GOLGA8H, TLK2, LRP12, SLC4A4, ZFP36, PUM3, SNRPD2, TRDN, TFAP2C, KCNJ16, SF3A2, TCL1A, LAT2, PLK2, MCAM

Decreased expression (250):
EIF5A, NRN1, BLTP2, HS2ST1, EIF2S3, CASP2, ACKR3, XIC, LOX, MAFB, POLR2D, HAT1, FBN1, DLX2, CADM1, CLEC2B, COL5A2, CHP1, DSP, IQGAP2, TMEM14A, ZNF652, ADARB1, PERP, ABHD4,
HOXC6, PAX6, ZNF589, DEK, CCDC92, COL1A2, NEBL, AUTS2, DACT1, TOX3, SMC1A, ITPKB, TMT1A, KDELR3, ROBO1, BPHL, PTGIS, HOXB7, STK10, GSTM3, SKAP2, SORD, TNFSF4, GMDS, COLEC12,
RARRES2, FOXF1, GLO1, NQO2, GPC3, TUBB2A, GCH1, PDCD6, HLA-DPA1, LEF1, SERPINB6, FBLN1, CAMK2N1, TBC1D16, WNT5A, PJA1, CALD1, AGR2, S100A4, PLS3, ENOPH1, TMEM106C, DDIT4, ABCG1, AKR1C3,
STK39, ZNF91, HNRNPL, IMPA2, TIMP3, CPE, SNX7, PFKL, IL1R1, F2RL1, CYFIP2, CDKN2C, GAS1, ATP2A3, NQO1, PLCB1, CLEC7A, DMXL1, CPVL, WFDC1, HIRA, GPI, ABCD3, CD9, SULF1,
GATA2, ASB13, ASPN, PI4KA, WLS, STAP2, FGL2, CYCS, COMP, RPS6KA5, MAP2K5, EPCAM, TAGLN2, TRAF5, GLI2, CD52, PHACTR2, PITPNC1, STON1, PRKACB, LRBA, SLCO4A1, PRDX2, S100B, ECI2,
AP1S2, MFAP2, NFKBIE, DHRS2, C3AR1, SELENOP, ERAP2, SPAG5, PRF1, PPIC, NR2F6, SERPINI1, COBLL1, GUSBP3, SPARC, NTS, NPTX1, LRRC15, CHKB, SPOCK1, ABCC1, CST1, ATP9A, CCNB1, MAP2K6,
KCNAB2, ELOVL5, FOXF2, CEL, FGFR3, ITGA6, STT3A, SYNRG, PLA2G4A, EEF1E1, NREP, GGPS1, PCYOX1, PTPRCAP, GPM6B, EHBP1, HOXB6, WSB2, RGS1, COL18A1, SERPINA5, CPT1A, SHTN1, FAM162A, GLUL,
PRPS1, PEG10, VPS72, GJA1, IFRD2, ZIC1, AKR7A2, CST4, CFI, PDIA3, MMP11, NEDD9, TIA1, COL3A1, VAMP4, CDS1, ZNF184, TRIM16, CEBPA, APIP, AFP, DAD1, CD36, VSNL1, CANT1,
SNHG32, MCCC2, EFNA1, NAAA, SNAI2, RXRA, SLC38A1, CRIP2, SLC25A1, DDHD2, LRRC1, DCXR, ENPP1, ENC1, NMU, MAP1B, SYT1, ADH5, AEBP1, MPC2, SSX2IP, PPP1R11, ASH2L, POGLUT2, SPTSSA,
TMEM165, MMP12, MFAP4, MREG, NUTF2, SLC12A7, TRIM36, CCR5, HPRT1, RAD23B, GZMB, ADD3, CBFA2T2, ADIRF, ID4, YAP1, NRCAM, ACP6, EXOC2, EHMT2, TBX3, BCR, MS4A6A, AGAP1, OSBPL10

Set: SCN3B
sodium channel, voltage gated, type III beta subunit. Voltage-gated sodium channels are transmembrane glycoprotein complexes composed of a large alpha subunit and one or more regulatory beta subunits. They are responsible for the generation and propagation of action potentials in neurons and muscle. This gene encodes one member of the sodium channel beta subunit gene family, and influences the inactivation kinetics of the sodium channel. Two alternatively spliced variants, encoding the same protein, have been identified. [provided by RefSeq, Jul 2008] (NCBI Entrez Gene Database, 55800)
Link: https://ncbi.nlm.nih.gov/gene/55800
